Organism: Homo sapiens
Source: Enrichr library LINCS L1000 Chem Pert Consensus Sigs
Set type: genes differentially expressed after treatment with a drug or compound
Resource: https://maayanlab.cloud/sigcom-lincs/#/Download

Up-regulated or higher (246):
ABHD3, ABHD4, ADAMTS5, ADM, AGTR1, AK4, AKR1B1, AKR1B10, AKR1C1, AKR1C2, AKR1C3, AKR7A2, AKR7A3, ALDH3A2, ANGPTL2, ANK2, ANKRD10, ANPEP, AQP3, ARHGAP32, ARMCX3, ARPP19, ASCL1, ASNS, ASS1,
ATP2A3, ATP8B1, B4GALT5, BNIP3, BPHL, BSG, C2CD5, CA2, CA4, CALML5, CASP2, CD36, CEACAM1, CLDN10, CLDN3, CLDN7, COL15A1, COL6A2, CRABP1, CREB3L1, CREB3L2, CRELD2, CRISPLD2, CXCL1, CXCL12,
CXCL14, CXCL5, CXCL6, CYB5R2, DCLK1, DDIT4, DERL2, DIP2A, DLK1, DNAJB1, DNAJB9, DNAJC12, DSP, EGLN3, EIF2AK3, ELF5, ENPP1, ENPP4, EPCAM, EPHA3, EPHX1, ERP44, ESRP1, FABP4, FBXW12,
FCGR3B, FGFBP1, FGFR1, FKBP11, FMO1, FRZB, FXYD3, G6PD, GABRP, GAREM1, GCLM, GPI, GPM6B, GPR137B, GPRC5B, GPX2, GREM1, HAUS2, HERPUD1, HEY1, HILPDA, HLA-B, HLA-F, HMGCS1, HMOX1,
HSD17B2, HSD17B7, HSDL2, HSPA13, HSPA5, HYOU1, IMPA2, INAVA, INSR, IRS2, JAG1, JCHAIN, KAZN, KCNE4, KCNJ15, KLF2, KLF9, KRT23, KRT7, LGALS3BP, LPAR1, LPCAT1, LTF, LYPD3, MANF,
MAPK13, MB, MBP, MCF2L, MCOLN1, MDN1, MGAM, MICAL2, MIS12, MME, MMP9, MN1, MRPS2, MT1F, MT1M, MTHFD2, MUC5B, MYBPC1, MYH11, NANOG, NDRG2, NEBL, NFASC, NID1, NOTCH2NLA,
NPIPB3, NR1D2, NRN1, NTRK2, OLFM4, ORC6, PARP2, PDGFD, PDGFRA, PDGFRB, PDGFRL, PDZK1IP1, PDZRN3, PFN2, PHGDH, PHKA1, PLAT, PLEKHB1, PLPP3, PLXNC1, PPIF, PROM1, PRR11, PTGES, PTHLH,
PTPRZ1, PYCR1, RAB11FIP1, RBPMS, RPA3, RRAGD, RRBP1, S100A12, S100A8, S100P, SCGB2A2, SDC1, SDF2L1, SEC16A, SEL1L3, SEMA5A, SGCE, SH2B2, SIX2, SLC19A2, SLC27A3, SLC33A1, SLC39A14, SLC47A1, SLC7A1,
SLC7A11, SNAI2, SORBS2, SPARCL1, SPINT1, SPOCK1, SQSTM1, SRPX, STC2, TCTA, TENT4A, TENT5A, TFF1, TFF3, TGFBR3, THBS2, TIMM9, TIMP4, TMEM45A, TNFAIP6, TNS3, TPBG, TRMT2B, TSPYL5, TUBB2A,
TUBB2B, TUBB6, TWIST1, TYRP1, UCHL1, UGDH, VLDLR, XBP1, XYLT1, ZDHHC6, ZNF160, ZNF264, ZNF419, ZNF430, ZNF551, ZNF586, ZNF587, ZNF611, ZNF652, ZNF721, ZNF91

Down-regulated or lower (248):
ABAT, ABCA3, ABCG2, ACAT2, ACOT9, ACTR3, ADGRL2, ADIRF, ADK, AHNAK, AHSG, ANXA3, AOPEP, APOA1, APOA2, APOB, APOC1, APOC3, APOH, ARG2, ARHGAP29, ARHGDIB, ARID5B, ARPC2, ARPC5,
ASB9, ASGR1, ATP1B3, BCHE, BEX1, BLNK, BMP4, BRD2, C4BPB, C5, C7, C9, CAVIN2, CCL2, CCN1, CCN2, CCR2, CD200, CD44, CD69, CDC42, CDR2L, CES1, CFHR2, CITED2,
CKB, CLDN1, CLEC11A, CLIC4, CNPY3, CPSF1, CRP, CTNNBL1, CTR9, CTSZ, CUL3, CUX2, CYP2E1, CYP4B1, DDAH2, DHCR24, DPEP3, E2F2, EEF1D, EFEMP1, EFNA1, EGFL6, EIF3H, EIF5B, ELK3,
EMP3, ENPP2, ESM1, ESYT1, EVL, EXOSC4, F2, FGA, FGB, FGFR4, FGG, FILIP1L, FIS1, FLRT3, FOXF1, FRMD4B, GABPB1, GADD45B, GATA2, GATA6, GBP1, GC, GLIPR1, GNG5, GPX3,
GRAMD1C, GULP1, HACD1, HBEGF, HGF, HHEX, HLA-DMB, HLA-DPA1, HLA-DRA, HNRNPF, HP, HSBP1, HSPA4L, HSPB8, IARS2, ICAM1, ICAM4, IFI16, IGFBP1, IGFBP3, INPP5F, IRS1, ITGA4, ITIH3, JPT1,
KCNN2, KCTD12, KCTD5, KIF5B, KLK2, KLK3, LAMB1, LEF1, LILRA4, LIMS1, LYL1, LYPD1, MAGEA3, MAGEA6, MAL, MECOM, METAP2, MGP, MMRN1, MRPL33, MRPL58, MRPS16, MRPS18A, MSLN, MSRA,
MTA1, MYH10, MYL6B, MYOF, MYRF, NAA15, NEFH, NFE2, NFE2L3, NHERF1, NLRP3, NME4, NMT2, NNMT, NPC2, NPY, NUPR1, OPN3, OSBPL3, PALMD, PAN2, PDE10A, PFDN5, PGGHG, PGLS,
PIN1, PLEKHF2, PLK2, PMEPA1, POLR2L, PON3, PRRG1, PTGER3, PTGER4, RAC2, RAP2C, RBM34, RBP4, RGCC, RGS2, RNF43, ROR1, RPS5, RPS6KA3, S100A10, SAA4, SCO2, SERPINC1, SERPINF1, SFTPA2,
SFTPB, SFTPC, SFTPD, SINHCAF, SIRT3, SLC2A3, SLC35F2, SNCG, SNRPE, SOHLH2, SOX11, SPRED2, SSX1, ST6GAL1, STAT6, STUB1, SYNGR3, TAF10, TAL1, TCIM, TF, TFPI, TGFB2, TGFBR2, TGM2,
THSD7A, TM4SF1, TMSB15A, TNFRSF12A, TNNC1, TNNT1, TP53I3, TRIP12, TTR, TWSG1, TYMS, UBE3B, USP6NL, USP7, VAMP5, VAMP8, VAT1, VPS28, VTN, WASHC4, WIF1, WT1, ZFPM2

Gene set: AG-490
